HNRNPUL1 (DataSet_02_109)
Homo sapiens, KnockTF

Method: differential expression after knockdown or knockout of a transcription factor or cofactor; direction is not given

Most changed genes, in the source's order (500):
TMEM132B, MUC12, PIGR, ZNF385D, CCBE1, TNFRSF6B, STMN4, HEPHL1, NTN1, ITGAM, PMEPA1, HTR1D, C9orf153, RAB3C, GGT6, ALOX12B, CNGA1, AQP6, ACTN2, ODAD3, NRXN3, ENHO, UGT1A1, FLJ16779, TMEM190,
CTLA4, CSF3, EXD1, HOXD1, SEMA3C, SLC7A8, CIMIP5, NFATC1, MYH11, DGKI, BAAT, SPEF1, CYP7B1, NRIP3, ARHGAP4, LRRIQ1, KCNJ9, RYR1, MYOZ1, SLC25A34, FBN2, MN1, MYO1G, GLRB, CDK5R2,
MFSD2B, CPA5, TBX4, PRKX, BTNL9, LGI3, SERHL, FBXW10B, H2AC13, NOX1, STARD8, CPM, LRRC8C-DT, RUNDC3A, TPPP3, IRF4, HS3ST3A1, NOXA1, CIMIP6, SLC13A4, LOC100133920, SSTR1, UGT1A6, TSPOAP1, SIDT1,
ASB16, CTNND2, SIGLEC14, AGXT2, TUBA4B, DUOXA1, SRL, PRDM6, RTL9, PCSK1N, DPYSL5, HLA-DOA, MPO, SNPH, ANO4, KEL, CACNA1D, TRIM6, GALNT3, COL12A1, FGF1, MAFB, ATP1A2, CDH3, SYT11,
CD14, AKR1C4, GAS6, ADCY10, RIPOR2, ATP2C2, MUC5B, GLI1, ANGPTL3, H2BC7, KCP, CARMIL3, GCM1, OSBPL6, CPNE5, ACOT12, GIP, RRAD, FHAD1, PPIL6, EPB41L3, MIP, P4HTM, GPC5, SLC22A8,
GBA3, CSPG4, XKRX, CCIN, MMP23B, RETREG1, TDRD12, CD33, RAD9B, ENPP4, CTNNA2, MYH7B, BCL11A, GABPB2, NKPD1, CXCR2, ZNF320, ADH1C, PRSS30P, PNLIPRP2, PRR22, C20orf144, POLR2J2, SLC6A13, GDF1,
APOD, PLCB4, BEST1, PPP1R3F, LIME1, HLA-DPA1, UST, SEC14L4, COL4A2, TTLL10, IL23R, SCG2, DNAH12, LRRK2, IRGM, DOC2A, CYP17A1, PLA2G3, H2BC18, NPW, MAG, DKK4, SGSM1, NEB, RTL5,
FER1L5, CCDC74A, FLT1, TSSK4, NTNG1, EPN3, DDX25, FOXH1, SHOX2, CD52, RHCE, FOXD4L5, PNMA2, LAMA1, EPHA10, CTSZ, TTLL6, LRATD1, FADS6, MUSTN1, CAPN9, FUZ, KCNQ4, TMEM86A, FLJ42393,
ANGPT2, RPLP0P2, ANO2, SLC1A3, EYA4, OPRD1, MDFIC, MALL, OBSCN, DKK2, KCNMA1, SPDYE7P, PIWIL3, JAKMIP3, UGT2B4, RNASE2, CSTA, PKHD1L1, CDH16, INS-IGF2, ABCA9, ALDH3A1, ST8SIA5, ARHGAP22, LINGO1,
LOC100288570, CITED1, IFI16, CIMAP1C, GPBAR1, ALLC, KLK2, TAGLN3, SCAND1, DKK3, CD82, DNAI1, CCN3, TRPM2, VXN, MEP1A, NFATC4, TREM1, SHROOM3, ENKUR, CXXC4, GPR156, CCDC74B, FOXN1, ZP1,
SLC45A2, TMEM212, VEPH1, MMEL1, H2AC18, H2BC13, SLC9A3, PKDREJ, LIN28A, PRAM1, PPP1R1A, CASQ1, SLC22A14, SYTL5, KCNE4, BMP6, B4GALNT2, CPLX1, PKHD1, ABCA13, CSF1R, TRAPPC5, BHMT, PPP1R14D, LOC541473,
CCL5, TMEM229B, SPINK4, CYP8B1, RUFY4, POU5F1, CALB2, RAB25, LGALS7B, PRKN, DBIL5P, IGFALS, ABCA12, DDX4, NPB, LOC153910, KLKB1, TTBK1, LRP2BP, NHERF4, TBC1D29P, MMP25, IYD, OCA2, GOLGA6A,
ZNF467, MUC6, DCHS2, EBI3, RLBP1, SYCE1L, DNAI4, SLC7A7, COL11A2, FSD1, JAKMIP2, CCDC87, GGNBP1, HGFAC, CNGA4, ZNF837, CREB3L3, ELMO1, HTR7P1, KRT17, CEACAM20, TMC4, FAM78A, CKM, ST14,
DLX5, C19orf33, CCDC116, CYGB, ANK1, SLC11A1, TENT5B, LBX2, CEL, SCNN1D, KLHDC7A, PAK3, KCNH4, PPP1R16B, KLHL4, HSPA12B, DGKB, CYP2C9, FGD5, SAMD11, DACT3, MYH6, SMPD3, ABCA6, FOXJ1,
TNFAIP2, SYT15, ACTA1, SOHLH1, APOBEC3H, RAB19, DISP3, VPS35L, CYP4F2, AKAP3, MYO1F, PHYHIP, TREM2, CD226, FAM131C, MEI1, ADAMTS16, NOVA1, SLC4A8, PLEKHG1, DNAH10, STX1B, GNMT, ZNF596, CHD5,
RAB9B, LEKR1, UGT2B11, CASS4, NRN1L, ACSM2A, FGL2, CKMT1A, SDSL, DENND1C, KRT31, FNDC11, CD101, EDAR, HMCN1, MUC4, OTOA, ADORA1, CST5, KSR2, DOK7, NAALADL2, LINC02908, B3GALT5, SCN5A,
NRAP, SAP25, LOC574538, PKD1L3, TMEM150B, ETV1, ENTPD8, RIMS4, SPN, ITGB3, SULT2B1, KLHDC1, PDZK1IP1, FA2H, MIA, PRKCG, SLC49A3, SPP1, IRF6, SCN7A, ECT2L, CUBN, COL3A1, PHOSPHO1, BFSP1,
MOV10L1, RAB34, FOLR1, PLD5, PARVB, ZNF385A, LHFPL5, FAM169BP, SPMIP6, DAO, LAMB3, ESRRB, BBLN, SAMD14, EYS, PRR15L, FAT4, MYCBPAP, CYP3A5, HOXA11, LIMCH1, REEP1, KLF8, SFRP1, JHY,
TRIM67, SFRP5, ADCY4, BLK, KIAA0319, LYZL2, LRRC56, KCNK5, PRKCB, CDC42BPG, ECEL1, MAFA, SLC2A7, ZNF534, USP51, PCDHA11, PRRT2, CGN, CBLC, LYL1, PRSS22, SLC25A45, HMGCS2, SLC16A12, CELP,
KLRC3, HLA-DMA, CCND2, FBXL9P, AMHR2, H2BC21, CCT6B, NHS, PEDS1-UBE2V1, KIF1A, AGBL4, LOC401127, MAPRE3, RAB38, EXOC3L2, MYOZ3, FPGT-TNNI3K, USP44, MYLK3, SLC35E4, SEMA4A, KANK3, FOXN4, FRRS1, CHAD
